Gene list: Representation Relative Cell-Type Whole-Kidney GSE111837 1
Species: Mus musculus
Database: Enrichr library RNAseq Automatic GEO Signatures Mouse
Study: GSE111837
Set type: genes differentially expressed between conditions of a GEO RNA-seq study

Up-regulated or higher (250):
9530068E07Rik, Aamp, Abcb6, Abhd14b, Acad8, Acad9, Acadl, Acat1, Ace, Aco1, Acot12, Acox2, Acsm3, Acsm5, Acy1, Acy3, Adhfe1, Adtrp, Afap1l1, Ahcy, Akr7a5, Aldh5a1, Aldh8a1, Aldh9a1, Amacr,
Apeh, Apom, Arhgef39, Arsg, Aspg, Aup1, Babam1, BC026585, BC035947, Bdh1, Bend5, Bhmt2, Blmh, Bphl, Cat, Ccdc107, Cd55, Cers5, Chpt1, Chst7, Cideb, Coasy, Coq3, Cpt2, Cryz,
Csad, Scp2, Cth, Ctsh, Cutal, Cyb561, Cyb5r3, Cyp2a4, Cyp2d9, Cyp2j11, Cyp2j5, Cyp4f13, Dalrd3, Ddah1, Ddrgk1, Def8, Defb29, Dglucy, Dhrs4, Dmgdh, Dnajc22, Dus1l, Ebp, Ech1, Echdc2,
Eci2, Eci3, Ehhadh, Entpd4, Entpd4b, Entpd5, Ephx2, Etfdh, Faap20, Fads3, Fah, Fahd1, Fbxo36, Fbxo4, Folr1, Galns, Galnt11, Galnt14, Gatb, Gcdh, Gclm, Gipc2, Glb1, Gm11992, Gm15280,
Gm29216, Gm2a, Gnmt, Gnpat, Gpr137b, Grina, Gss, Gstz1, Haao, Hexb, Hgd, Hibadh, Hibch, Hmbs, Hoga1, Hpd, Hpn, Hsd17b2, Hsd3b4, Hsd3b8, Htatip2, Htra1, Ido2, Iscu, Isoc2b,
Ivd, Khk, Lactb, Lap3, Ldha, Ldhd, Lrpap1, Lrrc28, Mcat, Mecr, Med28, Mep1a, Mlycd, Mogat1, Mpv17l, Mrps7, mt-Co1, Mvd, Nadk, Naxd, Ndufv1, Neu1, Nfs1, Nherf1, Nipsnap1,
Nit1, Nlrp6, Nqo1, Nr1h3, Nudt12, Pals2, Papss2, Pctp, Pcyt2, Pdzk1, Pebp1, Peds1, Perp, Pex11g, Pex7, Ggt1, Pgm2, Pipox, Pisd, Plin2, Pm20d1, Pmpca, Pnkd, Pop1, Prdx6,
Proc, Psmb5, Pxmp2, Pxmp4, Qprt, Rab38, Rdh5, Reep5, Rida, Rnh1, Rpl7l1, Scamp2, Cd36, Sccpdh, Sdr39u1, Selenbp1, Serpinf2, Setd6, Sil1, Sirt3, Slc17a1, Slc17a3, Slc1a4, Slc22a2, Slc22a30,
Slc22a7, Slc25a21, Slc25a39, Slc27a2, Slc44a4, Slc5a10, Slc60a2a, Slc60a2c, Slc67a1, Slc6a20b, Slc7a13, Slco3a1, Smpd2, Snx7, Sod3, Stk16, Surf4, Sypl1, Me1, Them7, Timm50, Tm2d2, Tm7sf3, Tm9sf1, Tmem120a,
Tmem174, Tmem176a, Tmem176b, Tmem178, Tmem183a, Tmem19, Tmem205, Tmigd1, Tpk1, Tpmt, Trap1, Treh, Ttc36, Tufm, Ugdh, Ugt3a1, Ugt3a2, Upb1, Uqcrc1, Ush1c, Vill, Vwa8, Wdr55, Zfp444, Zwint

Down-regulated or lower (250):
Ablim3 Acss1 Adra2a Aebp1 Amotl1 Angpt2 Anxa2 Anxa6 Aqp6 Arhgdib Arsa Atp4a Atp6v0d2 Atp6v1b1 Atp6v1c2 Atp6v1g3 Avpr1a Bcam Bcl2 Bex3 Blnk Bmpr1b Ca12 Ca15 Ca3
Ca8 Calb1 Cald1 Camk1g Cav1 Cav2 Cbr2 Ccdc141 Ccl21d Ccn2 Ccnd1 Cd9 Cdc42ep1 Cdkl1 Cdkn1c Cfh Chrna4 Cldn4 Cldn8 Cnn2 Col1a2 Col8a1 Colec12 Crip1 Crip2
Csrp1 Cxcl16 Cyp1a1 Cyp2d26 Cytip Cyth3 Cytl1 D630023F18Rik Defb1 Dhrs7 Dmd Dmpk Dpep1 Edn3 Efemp2 Efhd1 Efnb2 Ehf Elovl6 Epb41l3 Ermp1 Exoc3l4 F2r Fabp3 Fam174b
Fam3c Fli1 Foxi1 Fxyd4 Gabrb3 Gata3un Gatm GM10794 Gm38392 Gng11 Gpat3 Gper1 Gpr39 Gpx8 Gsn Gsta4 Guca2a H2-Eb1 H2-Q6 Hba-a2 Hepacam2 Hexa Hmx2 Hoxd8 Hsd11b2
Ier3 Ifi44 Ifit3 Igfbp2 Iigp1 Il10rb Insrr Iqgap2 Isyna1 Itpr2 Kalrn Kcne1 Kcnf1 Kctd1 Klf2 Krt15 Krt18 Krt23 Krt7 L1cam Laptm5 Lgals3 Lgals9 Litaf Lmo2
Lrrc52 Ltbp4 Lum Maged2 Magi2 Malrd1 Mcoln3 Me3 Mecom Megf9 Mfap4 Muc20 Mxra8 Myl9 Mymx Myo1d Myom2 Nbea Nherf2 Niban2 Nphs2 Npl Npy Nupr1 Oat
Ogn Id3 Oxgr1 Pde1a Pea15a Pgam2 Phactr1 Plat Plekhd1 Plet1 Pls3 Pmaip1 Podxl Pon3 Prodh2 Pros1 Prps2 Prr35 Prss23 Psca Ptges Ptgfr Ptgs1 Ptpro Pvalb
Rab3b Ren1 Rhbg Rhcg Cck S100g Scin Scnn1b Scnn1g Sectm1b Selenow Serpinb9 Serping1 Serpinh1 Sfrp1 Spp1 Sh3bgrl3 Shisa3 Shroom3 Slc12a3 Slc14a1 Slc14a2 Slc16a7 Slc26a4 Slc4a1
Slc4a9 Slc5a12 Slc5a2 Slc6a19 Slc8a1 Slc9a4 Sorbs2 Sort1 Spata31e3 Spink8 Spns2 Spp2 Sprr1a Sprr2a1 Sprr2a2 Spry1 Sptssb St3gal2 Stard8 Sult1a1 Sytl2 Tacc1 Tbx2 Tbxas1 Tceal9
Tfcp2l1 Tfpi2 Thsd7a Timp2 Tldc2 Tmed6 Tmem204 Tmem213 Tmem54 Tmsb10 Tmsb4x Tnfaip2 Tpm2 Trf Trpm6 Trpv5 Tspan15 Tspan6 Tspan7 Tuba1a Ugt2b34 Upk1b Upk3a Wnk1 Wsb1
